# MCF7 KW-2449 100NM 24H

Organism: Homo sapiens
Source: Enrichr library Sciplex Drug Perturbation Signatures 2025
Set type: genes differentially expressed after treatment with a drug or compound
Resource: https://jaspar.elixir.no/

Up-regulated or higher (500):
ABCA3, ABCC5, ACADVL, ACTR2, ADAMTS9, ADGRG1, ADGRG6, ADGRV1, AFF4, AGPAT3, AGR2, AGR3, ANAPC11, ANK3, ANKRD13C, ANKRD17, ANKRD23, ANKRD50, ANLN, ANO10, AP1M2, APBB2, ARHGAP18, ARHGAP5, ARID2,
ARID5B, ARL6IP5, ARSG, ASAP1, ASAP2, ASCC1, ASH1L, ATF7IP, ATG2B, ATP2A3, ATP2B1, ATP2B4, ATP6V0B, ATP6V1G1, ATXN1, ATXN7, AVL9, B4GALT1, BCAR3, BCAS1, BCAS3, BCKDHB, BCL11B, BICDL1, BIRC6,
BMP7, BMPR2, BPTF, BRD4, BRWD1, BTBD9, CADM1, CALCR, CAMK2D, CAPN8, CBFA2T2, CBFB, CCDC47, CCSER1, CCT7, CD24, CD47, CD55, CDC14A, CDC42, CDC42BPA, CDC42SE2, CDK17, CDKAL1, CELSR2,
CENPB, CEP112, CFLAR, CHID1, CKAP4, CLASP2, CLCN7, CLDN3, CLDN4, CLEC16A, CLIC4, CLTC, CLU, CNKSR3, COG5, COL18A1, COL4A5, COPB2, CORO1B, COX10, COX19, COX8A, CPEB4, CST3, CTCF,
CTNND2, CUEDC1, CXXC5, CYB561, DAG1, DCDC2, DCP2, DDHD1, DFFA, DHCR7, DIS3L2, DMXL2, DNAJC15, DNM2, DNMBP, DNMT1, DOCK6, DSCAM, DSTN, ECHDC1, EEA1, EEIG2, EHBP1, EIF4G3, EML1,
ENOX2, ENSA, EPHA4, ERBB3, ERC2, ERRFI1, ESCO1, ESR1, ETV6, EWSR1, EXOC4, EXT1, EXTL3, FAF1, FAM120A, FAM193A, FAM234A, FBH1, FBXL17, FBXO11, FCHSD2, FLNB, FNDC3B, FOXO3, FREM2,
FRK, FUT8, FZR1, G3BP1, G6PC3, GALNS, GALNT6, GART, GATAD2A, GGA2, GLCCI1, GNG12, GNPNAT1, GNS, GOLGB1, GPAA1, GPATCH2, GRAMD1A, GREB1, GREB1L, GRIK5, GSE1, GSTM3, H2AC6, HACD2,
HDGF, HECW2, HIF1A, HLCS, HNRNPC, HNRNPR, HOOK2, HSP90B1, ICE2, IDI1, IGFBP5, IGSF3, ILRUN, IMMP2L, INTS12, INTS3, IRS1, ITFG1, ITGB5, ITPR2, JAK2, KAZN, KDM5B, KDM7A, KIDINS220,
KIF13A, KIF1C, KLHDC10, KLHL24, KRT8, LARGE1, LASP1, LATS2, LDLR, LGALS12, LGALS3, LMBR1, LMCD1, LMNA, LNX2, LPP, LRBA, LRCH3, LRMDA, LSM4, LSR, LY6E, LYPD6B, LYST, MACROH2A2,
MAL2, MALRD1, MAP2K5, MAP3K3, MAP4K3, MAPKAPK2, MARCHF6, MBOAT7, MCC, MCFD2, MDGA2, MDM2, MDN1, MECP2, MED15, METTL15, METTL6, MGAT4A, MGP, MICALL2, MIPOL1, MPP2, MRPL13, MRPS18B, MSI2,
MYCBP2, MYL12A, MYO10, MYO1E, MYO9A, MYOF, MZT2B, N4BP2L2, NAALADL2, NBAS, NBEA, NBEAL1, NBPF11, NBPF15, NCEH1, NCOA3, NEBL, NHERF1, NKTR, NMD3, NOCT, NOL10, NOTCH3, NPAS3, NPTN,
NR6A1, NRAS, NRCAM, NRIP1, NUMB, OAS3, OASL, OGA, OTUD7B, PARD6B, PARK7, PATJ, PCDHB16, PCGF3, PCNX1, PCNX2, PCSK1N, PCSK7, PCYT1A, PDPR, PGCKA1, PHF21A, PHIP, PI4KA, PICALM,
PIGT, PIK3C2B, PIP5K1A, PKIG, PLCB4, PLEC, PLEKHA6, PLSCR1, PLXDC2, PLXNB2, PMEPA1, POLR2E, POTEF, PPM1D, PPM1H, PPP1CB, PPP2R5C, PPP6R2, PRDX4, PRKCSH, PRKD2, PRLR, PRXL2A, PSEN1, PSMB5,
PTBP1, PTK2, PTMS, PTPN12, PTPN13, PTPRF, PTPRK, PTTG1IP, PXDN, QPCTL, QRICH1, QSOX1, RAB11FIP1, RAB35, RAB3D, RAB40B, RABEP1, RABGAP1L, RARG, RBM47, RBPJ, RDH11, RERE, RGS17, RHOA,
RHOBTB3, RHOC, RIGI, RILPL1, RPAP2, RPL10A, RPL11, RPL12, RPL14, RPL18, RPL19, RPL23, RPL27, RPL28, RPL30, RPL37A, RPL5, RPL8, RPLP0, RPS13, RPS15, RPS2, RPS20, RPS23, RPS29,
RPS3, RPS5, RPS7, RSL24D1, S100PBP, SARAF, SBF2, SCCPDH, SCD, SEC23A, SELENOF, SEM1, SFXN2, SGCG, SGMS1, SH3KBP1, SHROOM3, SLC12A2, SLC12A9, SLC24A3, SLC25A25, SLC25A36, SLC2A1, SLC35B2, SLC35D4,
SLC35E1, SLC35F5, SLC37A1, SLC38A2, SLC39A10, SLC39A6, SLC4A2, SLC6A14, SLC7A5, SLC7A6, SMARCC1, SNX29, SNX9, SOS2, SOX13, SPTBN1, SPTBN2, SPTSSB, SRGAP1, SSBP2, SSH2, SSR2, STC2, STIM2, STK38,
STX18, SUCLG2, SUCO, SURF4, SUSD6, SYNPO2, TANK, TAOK1, TAX1BP1, TBL1X, TCF3, TEAD1, TENT4B, TET2, TFF1, TFF3, TGFB2, TGOLN2, THEM6, TM9SF2, TMBIM6, TMED10, TMED3, TMEM131, TMEM41A,
TMPRSS4, TPD52L1, TPT1, TRIM37, TRIP12, TRPC4AP, TSC22D2, TSPAN14, TUBB4B, TXNIP, UBAP2, UBC, UBE2D2, UBE2E2, UBE4A, UBL4A, UBXN2A, UBXN4, UGDH, UQCRH, USP32, UVRAG, VANGL1, VCL, VKORC1,
VMP1, VPS13B, VPS13C, VPS41, VPS72, VSIG10, WASHC2C, WDR20, WEE1, WIPF1, XIAP, YARS1, YWHAZ, ZDHHC17, ZDHHC20, ZDHHC24, ZFHX3, ZMYM5, ZNF217, ZNF43, ZNF75D, ZNF76, ZNFX1, ZNRF2, ZP3

Down-regulated or lower (500):
ABCA12, ABHD17B, ABHD2, ABI1, ACACA, ACAD9, ACTN1, ADCY1, ADCY9, ADD1, ADGRL1, ADNP, AFG2A, AHCYL2, AKAP13, ALCAM, ALG8, ANKRD11, ANKRD12, AP2B1, APPBP2, AREG, ARID1A, ARID4B, ARL15,
ASCC3, ASF1B, ASTN2, ATAD2, ATIC, ATL2, ATMIN, ATP1A4, ATP9A, BAZ1A, BCLAF1, BRCA1, BRIP1, BUB1, CA12, CA8, CACNG4, CAMKMT, CAMTA1, CAPZB, CARM1, CASK, CBFA2T3, CBX3, CBX5,
CCDC14, CCDC170, CCDC7, CCNI, CDH15, CDYL, CELSR1, CEMIP2, CENPF, CENPN, CENPP, CEP152, CFDP1, CHD1, CHD8, CHLSN, CLASP1, CLSTN1, CLTA, COX4I1, CREBBP, CRIP2, CRK, CSDE1, CSE1L,
CTSD, CUL3, CUX1, CYBA, DCAF1, DDX27, DENND1B, DENND5A, DHDDS, DICER1, DNAJC5, DOP1B, DPEP2, DTNA, DTNB, DUT, DYNC2I2, DYNLL2, DYRK2, ECI1, EDF1, EEF2, EIF2AK1, EIF3A, EIF4G1,
EIF5B, ELOF1, EML4, ENO1, ENOSF1, EPB41L5, EPN2, EPS15L1, ERBB4, ERLIN1, ERMP1, ERP44, EVL, EVPL, EXOC6B, EZH2, FAM13B, FANCA, FANCC, FANCI, FARSA, FARSB, FASN, FBXO42, FCHO2,
FRMD5, GABPB1, GAPDH, GATA3, GDI2, GFRA1, GNA12, GNAQ, GNAS, GNPDA1, GOLGA1, GOT2, GPC6, GPHRA, GRB2, GRHL2, GTF2I, GTF3C2, H2AZ1, H2AZ2, H3-3B, HAT1, HDAC4, HECTD4, HELLS,
HIP1, HIVEP1, HIVEP3, HMBOX1, HMGA1, HMGB1, HNRNPH1, HNRNPK, HNRNPLL, HSP90AA1, HSP90AB1, HSPB1, HSPBP1, HSPD1, HSPH1, HUWE1, IFI6, IFITM3, IGF1R, IGFBP4, ILF3, INO80, INPP4A, INPP5A, IP6K1,
ISG15, ISG20L2, IWS1, JARID2, JMJD1C, KAT6B, KCNK6, KDELR1, KHDRBS1, KHSRP, KIF2A, KIF5B, KMT2A, KMT5B, KNOP1, KPNA1, KPNA2, KPNA3, KPNA6, KPNB1, KRT19, LANCL2, LARP1, LARP4B, LATS1,
LDLRAD4, LIN52, LIN54, LMNB1, LOC112694756, LRIG1, LRP10, LRP1B, LRPPRC, LTBP1, MACC1, MACF1, MACROD2, MAGI3, MAN2C1, MAP3K20, MAP7, MAPK1IP1L, MAST4, MAU2, MAVS, MBD5, MBNL3, MCCC2, MESD,
MGA, MIA3, MKI67, MKLN1, MOSMO, MPHOSPH9, MRPS11, MSH3, MYL12B, MYO1B, N4BP1, NCAM2, NCAPD2, NCAPG2, NCKAP5, NCOA2, NCOR1, NDUFAF6, NDUFS5, NDUFS6, NELFB, NEMF, NFAT5, NFATC3, NFE2L2,
NMRAL1, NOL11, NOP58, NPAS2, NQO1, NR3C1, NRBP1, NT5C2, NTN1, NUCKS1, NUP107, NUP160, NUP188, NUP214, NUP62, NUP98, OAZ1, OFD1, OSBPL8, P3H4, PA2G4, PABPC1, PACS1, PACS2, PAFAH1B1,
PAPSS2, PCBP3, PCCA, PCSK6, PDS5A, PDXDC1, PEBP1, PHACTR4, PHF12, PHF2, PHYKPL, PIKFYVE, PIP4K2A, PITPNB, PKN2, PLCB1, PLK2, PNISR, POGZ, POLA1, POLA2, POLG2, POU2F1, PPCDC, PPDPF,
PPIB, PPM1E, PPM1G, PPM1L, PPP1R12B, PPP1R13B, PRKAR1A, PRKCE, PRKDC, PROC, PROSER2, PRPF6, PRRC2B, PRRC2C, PSMA7, PSMC2, PSMD6, PSME3IP1, PTGES2, PTPRA, PTPRS, PTRH2, PUM2, PUM3, RAB1A,
RAB28, RAB3IP, RAB6A, RAD23B, RAD51B, RAI1, RANBP17, RAPGEF1, RASAL2, RBBP4, RBL1, RBM10, RBM14-RBM4, RBM25, RBM3, RBM39, RCC2, REPS1, RGS6, RIC8B, RNASE12, RNF121, RNF150, RNF213, RNF216,
ROCK1, RPL3, RPL32, RPL35, RPL7A, RPL7L1, RPS19, RPS21, RPS6, RPS6KB1, RPS8, RRM2, RUNX1, S100A10, S100A13, SAE1, SAFB, SATB2, SCAPER, SCMH1, SCUBE2, SDK1, SEC11A, SENP6, SEPTIN6,
SEPTIN9, SERBP1, SERGEF, SET, SETD3, SF1, SF3B3, SHANK2, SIDT1, SIK3, SIPA1L3, SIVA1, SLC1A5, SLC25A2, SLC3A2, SLC44A2, SLC6A4, SLC7A2, SLC9A1, SLCO3A1, SLF2, SMAD3, SMURF1, SMYD3, SNRNP200,
SNRPA, SNX4, SNX6, SPECC1, SPPL2A, SQSTM1, SREBF1, SRRM1, SSR1, ST3GAL3, STAT1, STAT5B, STK24, STK4, STX8, SULF2, SUMF1, SUPT16H, SUPT6H, SYAP1, SYNE2, SYTL2, TACC1, TAF1, TAF3,
TANC1, TANC2, TASOR2, TBC1D9, TBCA, TEX14, TJP1, TJP2, TM9SF4, TMOD3, TMPO, TNK2, TNRC18, TOMM70, TP53BP1, TPM3, TPR, TPX2, TRAP1, TRIM25, TRIM28, TRIP11, TRMT112, TRPM7, TRPS1,
TTC28, TUBA1B, TUBB, TUBD1, TYW1B, UACA, UBAP2L, UBN2, UBR2, UIMC1, UNK, UPF2, USP13, USP25, USP37, USP9X, VAPA, VAPB, VDAC1, VTA1, VTI1A, WDHD1, WDPCP, WDR33, WDR45,
WDR5, WWOX, WWP1, XPO1, XPO4, XPOT, XRCC3, XRCC4, XRCC5, YAF2, YLPM1, YWHAE, ZC3H18, ZFAND6, ZFP36L2, ZFYVE28, ZKSCAN1, ZMPSTE24, ZMYND11, ZMYND8, ZNF106, ZNF518A, ZNF609, ZNF652, ZXDC
